# GSE136397_1_v_0_dextran_mouse

Organism: Mus musculus (genes given as human orthologs)
Source: Harmonizome dataset RummaGEO Drug Perturbation Signatures
Set type: drug perturbation
Association: gene-drug perturbation associations by differential expression of gene following drug perturbation
Measurement: gene expression by RNA-seq

control strain c57bl/6 colon age 10 12 weeks old sex male obtained mouse dss induced colitis injected pbs vs uc msc strain c57bl/6 colon age 10 12 weeks old sex male obtained mouse dss induced colitis injected (RummaGEO, )

Increased expression (345):
FLNA, ITGB8, COL15A1, IGFBP5, SLC43A2, RGL1, LATS2, VCAN, BGN, PLEKHO1, SOD3, FAM124A, PDPN, MGP, LMOD1, CAMK2G, ABCC9, FILIP1, CACNB2, LHFPL1, ADAM19, BMP7, ALDH1A3, DPYSL3, MMP13,
PDK4, BMP3, MS4A7, SH3PXD2B, ANXA1, MAP1A, PDGFC, CD44, COL5A1, PHLDB2, LIX1L, CXCL16, PGM5, PLCB1, HHIPL1, LSP1, ZFP37, COL18A1, MSRB3, BMP1, TACR2, SLC39A6, SERPINH1, CAMK2N1, GALNT2,
MMP19, RNF144A, HIP1, ITPRIPL2, HSPA2, CHL1, HMCN2, FGL2, CNN3, BICC1, RHOJ, ZEB2, SDK2, IGF1R, RBMS1, ACTG2, TENM3, PTPRM, AXL, RNF150, COL5A3, MAP4K4, TBC1D1, MEDAG, DBP,
ACTA2, ITGA5, SORBS3, PLA2G15, PPP1R12C, SDC3, AMOTL1, MAP1B, TGFBR2, FERMT2, COL4A1, CCR2, CACNA1H, SLIT3, NAB2, TMEM95, PDE1A, PROS1, MARCKSL1, APOBR, MAP7D1, NID1, SYNPO2, WWTR1, STAB1,
CDH5, PLVAP, SERPING1, EMILIN1, MMP2, MAFB, GPNMB, MXRA8, PLPP3, RBPMS, EHD2, HSPA12A, ADAMTS2, ITGAV, HGF, CYYR1, ADGRF1, RTN4, MYLK, SYNE1, PPP1R18, CD55, TMEM52B, DAB2, IL6ST,
GCNT2, NEXN, C1QB, LARS2, CACNA2D1, TSHZ2, OSMR, MAP3K20, PPFIBP1, NR1D2, H6PD, ATOSA, PODXL, CALD1, SDK1, LTBP3, CSRP1, MSN, CCDC80, ALDH1L2, TGM2, GGTA1, AKAP12, LOXL1, IGFBP4,
TPM2, FSTL1, COL8A1, SEMA3A, TCF21, MRC2, RFTN1, FXYD5, RERG, HDAC7, EPN2, CEMIP, PLEKHO2, ADRA2A, LRP1, F2R, KCNMA1, HSPB7, COLEC12, LAMA2, PRMT2IP, TBC1D9, POSTN, RHOBTB1, TACR1,
COL4A2, GNAI1, MUC1, DPT, CYTH4, GREM1, IL33, ST3GAL1, COL1A1, CHST12, SELENON, MUSTN1, FGFR1, ARRDC3, ITGB1, DIRAS2, BMP4, MRC1, ITPKB, PLA2R1, TRPS1, LGMN, LPP, TGFBR3, ZCCHC24,
ADGRF5, LAMA3, SVEP1, GJA1, SYNM, WFDC12, ZBTB4, ZEB1, OLFM1, NAV3, CADM3, VWF, TIMP3, COL6A3, COL6A1, SHANK3, SPARC, COL6A2, CLIC4, NR1D1, SYNE3, MCAM, C1QA, TMEM176B, SIRPA,
LTBP1, KCNE4, UTRN, PDGFRB, MMP10, SULF1, HAND2, SORBS1, VSIR, COL3A1, HIC1, PXDN, PCOLCE, HSPG2, SERPINE2, RAB31, PPP1R12B, LAMC2, RSPO3, ADAMDEC1, VCL, HAL, CCDC9B, CDHR5, PALM2AKAP2,
LAMC1, DDR2, CPED1, PCDH7, FAM3C, CAVIN1, CAPN5, APOBEC1, DYSF, ITGB2, GUCY1A1, GREM2, DSG2, COL1A2, CP, MCTP1, ARHGEF25, COL5A2, LAMB1, NRP2, PENK, ARHGEF17, INHBA, C1QC, LGI2,
STXBP1, PDZRN3, ENG, CRISPLD2, SLCO2A1, PDGFRA, FOXF2, C3AR1, EMCN, CX3CR1, DES, PDLIM3, NIN, FILIP1L, TNC, IGF1, PKD2, MEIS2, TIMP2, JCAD, HDAC9, RGMA, ITGAM, KCNJ8, SFRP1,
LDLRAD4, MYL9, ITGB3, DIO2, PTPRE, APOE, CCBE1, GUCY1B1, MYO15B, APP, CUL9, CD93, HEG1, ENTPD1, MXRA7, ATP1B2, GPR137B, PLA2G7, LAMA4, ANTXR1, TIMP1, RIMS1, EVC2, PDLIM7, TAGLN,
IGFBP7, LOX, GPC1, ERLN, FBXL20, TPM1, TNS2, VIM, NBL1, CSF1R, CXCL12, FN1, SPEG, ITGA1, CLIP4, FAM20C, RASA3, TEAD1, PMEPA1, ARID5B

Decreased expression (133):
AADAC, ACAT1, ACLY, ACSM3, AKR1B1, ALDOB, ARHGEF38, ATP5F1B, ATP5F1D, ATP5PD, BANP, BDP1, BPNT1, C2CD4A, CA2, CACYBP, CAMK1D, CASD1, CCDC117, CCDC142, CDX1, CFTR, CHCHD10, CHORDC1, CKMT1B,
CLUH, CMTR2, CNTD1, COX7A1, CPLX3, CSRP2, CTH, DLAT, DLD, DNAH8, DNAJA1, EEF1B2, EEF1G, ENO3, FAM3D, FASN, FASTKD5, FGFBP1, FH, FKBP4, FPR2, GABRG1, GATM, GHITM, HAO2,
HEXB, HID1, HSPA4L, HSPA8, HSPA9, HSPD1, HSPE1, HTR4, IDH3A, IDH3B, IL18, IPO7, ISYNA1, KCNE3, KPNA2, LARP4, LIPG, MAK16, MAOA, MAOB, MDH1, MECR, MRPL12, MRPL34, MRPL45,
MRS2, NDUFA10, NDUFAF4, NDUFS8, NHP2, NIPSNAP1, NOP58, NOX1, NR5A2, NXPE2, NXPE4, OTC, PCCA, PIGA, PLCXD2, PLEKHA8, PPA1, PPIA, RAB5IF, RACK1, RIMS4, RPL30, RPL41, RPLP0, RPS10,
RPS19, RPS2, RPS24, RPS28, RPS5, RPS6, RPS7, RSL24D1, SAMM50, SDHD, SFPQ, SLC1A1, SLC30A10, SLC35A1, SLC37A2, SLC5A8, STRBP, SULT1A1, TCP1, TFRC, TIFA, TP53I11, TRIM2, TRPM6, TUFM,
UAP1, UGDH, UQCRB, UQCRFS1, USPL1, UTP20, YARS1, ZAN

Study: GSE136397
Link: https://rummageo.com/term-search?q=GSE136397
